Losmapimod Non-Specific Inflammatory Aged GSE123112 1
Homo sapiens, Enrichr library RNAseq Automatic GEO Signatures Human

Study: GSE123112
Set type: genes differentially expressed between conditions of a GEO RNA-seq study

Up-regulated or higher (250):
ABC14-864958H18.2 ABCA3 ABHD10 ABHD4 AC011380.8 AC234582.1 ACOT1 ACOT8 ACOX2 ADAM1B ADRA2B ADSS1 ANKMY2 ANKRD20A17P ANKS6 AR ARMCX1 ART4 ASCL2 ATP1B2 B4GAT1 BCAT2 BLNK BLOC1S5 C1QTNF3
C8orf48 CACYBP CALHM5 CAMK2G CAPN13 CARNS1 CBX8 CC2D2A CCDC136 CCDC8 CCNG2 CDH20 CDKN1B CES3 CFL2 CLUL1 CMBL COL1A1 COL1A2 COL3A1 COL5A1 CORO6 CPZ CROCCP3 CTPS2
CTXN1 CXXC4 DBP DCAF12L2 DCAKD DGLUCY DISP1 DNASE2 DNMBP DOP1B DSTNP2 DYNC1I1 DYNLRB2 EBF3 ELN EMX2 ENO2 FAABTP FAM181B FAM217B FAM219B FAM53B FAXDC2 FBXL2 FBXL22
FCRL1 FOLR1 FOXD2 FRMD7 FZD10 GAS1 GGA2 GJC2 GPER1 GPX8 GSTM2 GSTM4 GUSBP9 H2AC11 H2AC18 HACL1 HAND2 HEATR4 HEXIM2 HOXA10 HOXC6 HSD3BP5 IFFO1 IPO5P1 IRX1
IRX5 ITGB5 KCNJ8 KHDC1 KLF14 KLHDC2 KRT13 KRT3 LDAF1 LINC02881 LIPH LPCAT4 LRIG3 LRRC20 LYSMD4 MAB21L1 MAGEE1 MAP2K6 MARVELD1 MEIS1 MEIS2 MEOX2 MEX3B MIMS2 MMS19
MN1 MOAP1 MRAP2 MRPS31P5 MTMR11 MYO1A NAP1L3 NDRG3 NFIX NINL NPRL2 NR1D1 NREP NTAN1 NUDT13 NUDT18 NXPH3 OLFML1 OR7E62P ORAI3 OSGEPL1 OSR2 P4HA2 PACSIN1 PARP16
PCNX2 PDE6A PDZK1 PECR PEDS1 PIK3IP1 PJA1 PLPP7 PNMA8B PPP1R3E PRKN PRORSD1P PRR15 PRR5-ARHGAP8 PRRG3 PXMP4 PXYLP1 RAB26 RAB40B RAB7B RASSF9 RBM24 REEP1 REP15 RGS6
RIMBP2 RP11-111K18.1 RP11-124L9.1 RP11-568K15.1 RP11-577H5.1 RP11-820K3.3 RP11-848P1.9 RPL41P2 RTL10 RUNX1T1 SALL2 SEC16B SEPTIN6 SESN1 SFXN3 SH2D4A SHOX2 SHROOM2 SKIDA1 SLC25A35 SLC38A11 SLC46A3 SLC5A2 SLITRK6 SMG6
SMO SNPH SNX33 SOX12 SPARC SPTAN1 SRPK2 ST3GAL5 ST6GAL2 STARD9 STOX2 SUGCT SYNGR1 TBC1D32 TBX18 TBX5 THRA TLR5 TMEM108 TMEM119 TMEM185A TMEM242 TMEM91 TMT1A TRIL
TRIM34 TRPM8 TSTD3P TUB UAP1L1 UNC119 VAMP1 VDAC1P8 VMAC YPEL4 ZBED8 ZDHHC8 ZFP2 ZFP64 ZKSCAN4 ZMYM3 ZNF251 ZNF438 ZNF491 ZNF503 ZNF521 ZNF702P ZNF792 ZNF827 ZNF835

Down-regulated or lower (250):
DTX3L, TRIP13, PLA2G3, SFT2D1, WBP1L, ALOX12B, CD300LB, TXLNA, ETS2, ASF1B, CXCL2, CENPM, CCDC71L, CEBPD, CRISPLD2, KCNK15, SAMD15, C11orf96, DRAM1, TNFAIP6, PLEKHG2, NXT1, CASP4, SPIDR, OSM,
SOD2, IL4R, AVIL, CD274, USB1, WARS1, MTA2, GPRC5A, MMP12, CSRNP1, MIDN, SAMSN1, MOB3C, CEMIP2, TNFRSF10D, RHOU, SECTM1, CHFR, ZC2HC1C, SNAI1, IRF1, CDCA5, PIK3R3, CISH, PGF,
ZNFX1, C19orf38, MT1A, LILRB2, SERPINB9, FERMT3, SLC39A14, PLAUR, FCGR1CP, RHBDF2, PIM1, SPSB1, CCL4, VCAM1, CDC42EP4, CXCL10, ABL2, APOL2, GLUL, WTAP, TNFRSF1A, RIPK1, FST, NDUFAF4, TEAD4,
PLEKHO2, UAP1, LMNB1, ADAMTS1, NFE2, PPP1R18, CCL19, INTS5, CRLF2, CH25H, HYOU1, CREM, ID3, GCH1, IL33R, TWNK, SLC25A28, FGR, RNF19B, IGLON5, URB2, PPIF, RELB, NCOA5, GGCT,
TNFRSF6B, BATF3, NOL10, QSOX2, SLC2A3, LCE6A, SRF, SLC20A1, TOE1, NR4A3, CCR1, KIF19, PDPN, SOCS1, MMP19, NABP1, UTP4, ADAMTS8, ZNF324B, CD40, MYBL2, CCL2, TYMP, TLE3, PLK3,
HELZ2, NFKBID, ZC3HAV1, SELE, DUSP4, IL6, ICAM1, FOXF1, ELOVL2, ELL, APOL4, FLVCR2, PMM2, CXCL1, LSG1, B4GALT5, PPARD, ADGRE1, ACP7, IL36RN, ELFN1, NFIL3, TMEM126A, CCL3, TAP1,
PTX3, SCO2, RUNX1, EIF2B2, MARCHF3, HAS2, LCE1B, PPRC1, BYSL, NFKB1, MX2, PARP9, PRPF4, RGS16, APOL6, RPIA, PAX1, IRF9, SOCS3, HCK, MMP9, BCL3, GPR4, CD300C, IFI16,
MMP13, ASPRV1, CCL13, SHB, BTG3, CWC25, CHRNA10, OASL, NNMT, CSTF2T, CYP24A1, RP11-599B13.9, USP42, SLC37A2, CSNK1D, GRWD1, OSMR, IL4I1, RND3, GBP1, TYW2, ZNF410, STC2, BATF, SBNO2,
GBA1LP, NAMPT, SLC45A4, SLC25A25, PHC2, NSUN4, ST3GAL1, ANGPTL4, NOD1, DYRK3, PTGIR, STEAP4, KLHDC7B, CD7, CGAS, ADAMTS9, CCL8, PML, TNFSF14, EID3, RNF122, CDC42EP2, PLEK, TNFAIP2, MTHFR,
GFPT2, TNFRSF4, SLCO4A1, SLC9A8, MS4A7, APOL3, CLEC4E, SRSF7, REC8, HAS1, SOCS2, PLA2G2A, JAK3, IL1B, ZNF202, NOS3, BIRC3, MT1M, SLAMF1, LAP3, ADAMTS4, NFKB2, TGM2, PLSCR1, MLKL
